Gene set: LJP006 A549 24H-GDC-0941-10
Species: Homo sapiens
Database: Enrichr library LINCS L1000 Chem Pert
Set type: genes differentially expressed after treatment with a drug or compound
Resource: https://clue.io/

Up-regulated or higher (118):
ABCC3 ACAT2 ALDH5A1 ALDOC AMIGO2 ANXA4 APOD AREG ASAH1 ATP9A BEX1 BEX4 BTG1 C1RL CALCOCO1 CAMK2N1 CCNG2 CD55 CD9 CDK19 CDKN1B CFB CITED2 CREBL2 CTSD
CTTN CUTA CYP51A1 DDX17 DDX3Y DOCK9 DSP DUSP4 DUSP6 EPAS1 ETHE1 FADS1 FADS2 FDFT1 FDPS FGG FZD7 GAA GPNMB GPX4 GRN H2AC6 HBP1 HEBP1 HMGCR
HMGCS1 HPGD HSD17B11 ID4 IDS IGBP1 INSIG1 IRS2 ITGA3 ITPRID2 KCNJ2 KDM5D LAMB3 LAMC2 LDLR LDOC1 LEPR LGALS3 LGALS3BP LGALS8 LSS LTA4H LXN MAF MAFF
MAOA MET MFGE8 MMP7 MNT MSMO1 MTMR11 MXI1 NBR1 NCK1 OPTN ORAI3 PAPSS2 PDGFD PGLS PLA2G15 PNRC1 RPL31 SCAMP1 SCD SFXN3 SH3BGRL SLC12A2 SLC35E2B SLC67A1
SMPDL3A SOX4 SPOCK1 SQLE ST6GALNAC2 SULT1A1 TIPARP TM4SF1 TPP1 TRAPPC6A TSC22D3 TXNIP UGDH VAT1 VDAC1 WNK1 WSB1 YBX3

Down-regulated or lower (171):
ANP32E, APOBEC3B, ARPC5L, ASF1B, ASNS, ASPM, ATAD2, AURKA, AURKB, BAG2, BCHE, BIRC5, BRCA1, BUB1, CCL2, CCNA2, CD24, CDC20, CDC25A, CDC6, CDC7, CDCA3, CDCA4, CDK1, CDK2,
CDKN3, CENPA, CENPE, CENPN, CENPU, CEP15, CEP55, CHEK2, CKS1B, CKS2, CSE1L, CSRP2, CSTA, CXCL1, DBF4, DDX39A, DHFR, DLGAP5, DONSON, DPT, DSCC1, DTL, E2F2, E2F8, ECT2,
EIF4EBP1, EXO1, EXOSC4, EZH2, FANCI, FEN1, FGFR3, FKBP14, G0S2, GALNT3, GGH, GINS1, GINS2, H2AX, HAT1, HBB, HJURP, HMGB2, HMMR, HSPA14, IDH2, ITGA4, KIF11, KIF14, KIF15,
KIF18B, KIF20A, KIF23, KIF4A, KPNA2, LAPTM4B, LMNB1, LOXL1, LSM3, LTF, MAD2L1, MARS1, MCM10, MCM4, MCM5, MCM6, MCM7, MELK, MIS18A, MKI67, MMP9, MTHFD2, MYBL2, MYCBP, NCAPG,
NCAPG2, NCAPH, NCBP1, NDC1, NDC80, NEIL3, NEK2, NLRP2, NUDT1, NUSAP1, OIP5, ORC6, PARP2, PBK, PCLAF, PHGDH, PLK4, POLE2, POLE3, PRC1, PRIM1, PRPF4, PRPS1, PSAT1, PSMD12,
PSPH, PTGDS, PYCR1, RACGAP1, RAD51, RAD51AP1, RAD51C, RAD54B, RCAN1, RFC2, RFC3, RFC4, RFC5, RGS2, RNASEH2A, RPA3, RRM1, RRM2, SDC2, SHCBP1, SLC7A1, SMC2, SMC4, SPAG5, SPC25,
SPDL1, STEAP1, SUV39H1, TACC3, TDP1, TIMELESS, TIPIN, TK1, TNC, TOP2A, TPX2, TRIP13, TSPAN13, TTK, UBE2C, UBE2S, VRK1, XIST, YKT6, ZWILCH, ZWINT
